# CPC012 A549 6H-mwp00339-10.0

Organism: Homo sapiens
Source: Enrichr library LINCS L1000 Chem Pert
Set type: genes differentially expressed after treatment with a drug or compound
Resource: https://clue.io/

Up-regulated or higher (57):
- ATOSB (atos homolog B)
- ATP6V0E1 (ATPase H+ transporting V0 subunit e1)
- BNIP3 (BCL2 interacting protein 3)
- BTF3P11 (basic transcription factor 3 pseudogene 11)
- CCDC30 (coiled-coil domain containing 30)
- CCP110 (centriolar coiled-coil protein 110)
- CD40 (CD40 molecule)
- CEBPZ (CCAAT enhancer binding protein zeta)
- COPS7B (COP9 signalosome subunit 7B)
- DBP (D-box binding PAR bZIP transcription factor)
- DECR2 (2,4-dienoyl-CoA reductase 2)
- DTNA (dystrobrevin alpha)
- EDEM1 (ER degradation enhancing alpha-mannosidase like protein 1)
- ERG28 (ergosterol biosynthesis 28 homolog)
- EYA2 (EYA transcriptional coactivator and phosphatase 2)
- GAPDH (glyceraldehyde-3-phosphate dehydrogenase)
- GFAP (glial fibrillary acidic protein)
- HAVCR1 (hepatitis A virus cellular receptor 1)
- HNRNPA3 (heterogeneous nuclear ribonucleoprotein A3)
- HUNK (hormonally up-regulated Neu-associated kinase)
- HUS1 (HUS1 checkpoint clamp component)
- IDH3B (isocitrate dehydrogenase (NAD(+)) 3 non-catalytic subunit beta)
- IFT81 (intraflagellar transport 81)
- IL22RA1 (interleukin 22 receptor subunit alpha 1)
- ITCH (itchy E3 ubiquitin protein ligase)
- ITGA2B (integrin subunit alpha 2b)
- JUN (Jun proto-oncogene, AP-1 transcription factor subunit)
- KCND3 (potassium voltage-gated channel subfamily D member 3)
- KDM5B (lysine demethylase 5B)
- LILRB3 (leukocyte immunoglobulin like receptor B3)
- MAP2K2 (mitogen-activated protein kinase kinase 2)
- MARS1 (methionyl-tRNA synthetase 1)
- MEIS3P1 (Meis homeobox 3 pseudogene 1)
- MT1G (metallothionein 1G)
- MTMR7 (myotubularin related protein 7)
- NBR1 (NBR1 autophagy cargo receptor)
- NCR3 (natural cytotoxicity triggering receptor 3)
- NPEPL1 (aminopeptidase like 1)
- NPR1 (natriuretic peptide receptor 1)
- NRP1 (neuropilin 1)
- OAZ2 (ornithine decarboxylase antizyme 2)
- P2RY2 (purinergic receptor P2Y2)
- PATJ (PATJ crumbs cell polarity complex component)
- PDE4DIP (phosphodiesterase 4D interacting protein)
- PIGF (phosphatidylinositol glycan anchor biosynthesis class F)
- PPFIBP2 (PPFIB scaffold protein 2)
- PPIA (peptidylprolyl isomerase A)
- PRNP (prion protein (Kanno blood group))
- PTMA (prothymosin alpha)
- PTPN22 (protein tyrosine phosphatase non-receptor type 22)
- RREB1 (ras responsive element binding protein 1)
- SHTN1 (shootin 1)
- TAF4 (TATA-box binding protein associated factor 4)
- TEAD3 (TEA domain transcription factor 3)
- TJAP1 (tight junction associated protein 1)
- VEGFA (vascular endothelial growth factor A)
- ZZEF1 (zinc finger ZZ-type and EF-hand domain containing 1)

Down-regulated or lower (66):
EPRS1, BABAM2, CAPRIN2, NMT1, CCDC81, ATP8A1, EEF1D, HLTF, EIF1AX, PTK2B, HEBP1, HLF, CGGBP1, BRCA2, ME2, LOXL1, CDV3, CENPM, BTC, AMZ2, ATXN7L1, ESS2, MAP3K4, DDR1, DHX29,
BLOC1S1, AZI2, CACTIN, PPP2R5D, ABHD5, KDELR2, FAM135A, ARTN, NCK2, CASP6, NOLC1, ERLIN1, DEPDC5, ASMT, ABCA5, APOB, GOLPH3L, B3GALT1, C6orf62, GFER, LDHC, AQP1, EHD1, ARMH3, ERG,
AMDHD2, ITGAE, IPO13, ASGR2, B4GALT3, ABCA6, CAPZB, APOC4, CENPN, CD84, ANGPT2, ERAP1, FBXO11, ATP2A3, CLEC4M, CDHR1
